Erlotinib_KATO III
Homo sapiens, Harmonizome dataset Tahoe Therapeutics Tahoe 100M Perturbation Atlas

Erlotinib perturbation in KATO III cell line (Tahoe Therapeutics)

Set type: drug perturbation
Association: gene-drug perturbation associations by differential expression of gene following drug perturbation
Measurement: gene expression by RNA-seq

Increased expression (100):
- B2M (beta-2-microglobulin)
- RALGAPA2 (Ral GTPase activating protein catalytic subunit alpha 2)
- TOP2A (DNA topoisomerase II alpha)
- DSPP (dentin sialophosphoprotein)
- ZNF292 (zinc finger protein 292)
- CTNNA1 (catenin alpha 1)
- TMSB4X (thymosin beta 4 X-linked)
- FOS (Fos proto-oncogene, AP-1 transcription factor subunit)
- SAMD12 (sterile alpha motif domain containing 12)
- PARP14 (poly(ADP-ribose) polymerase family member 14)
- RNF213 (ring finger protein 213)
- EZR (ezrin)
- YWHAZ (tyrosine 3-monooxygenase/tryptophan 5-monooxygenase activation protein zeta)
- SYNE2 (spectrin repeat containing nuclear envelope protein 2)
- TPI1 (triosephosphate isomerase 1)
- HSP90AB1 (heat shock protein 90 alpha family class B member 1)
- CEACAM5 (CEA cell adhesion molecule 5)
- AHR (aryl hydrocarbon receptor)
- SPATS2L (spermatogenesis associated serine rich 2 like)
- RAD51B (RAD51 paralog B)
- TIPARP (TCDD inducible poly(ADP-ribose) polymerase)
- TAX1BP1 (Tax1 binding protein 1)
- RSF1 (remodeling and spacing factor 1)
- ZC3H12B (zinc finger CCCH-type containing 12B)
- ADD3 (adducin 3)
- SERINC1 (serine incorporator 1)
- PRRC2C (proline rich coiled-coil 2C)
- ITM2B (integral membrane protein 2B)
- NF1 (neurofibromin 1)
- MTUS1 (microtubule associated scaffold protein 1)
- FNBP1L (formin binding protein 1 like)
- CALM2 (calmodulin 2)
- PPARG (peroxisome proliferator activated receptor gamma)
- CD2AP (CD2 associated protein)
- PLSCR1 (phospholipid scramblase 1)
- RAD21 (RAD21 cohesin complex component)
- CBX3 (chromobox 3)
- THOC2 (THO complex subunit 2)
- APLP2 (amyloid beta precursor like protein 2)
- SPTBN1 (spectrin beta, non-erythrocytic 1)
- RSBN1L (round spermatid basic protein 1 like)
- ETV6 (ETS variant transcription factor 6)
- ADAM10 (ADAM metallopeptidase domain 10)
- TNFRSF10B (TNF receptor superfamily member 10b)
- CLMN (calmin)
- EIF2AK2 (eukaryotic translation initiation factor 2 alpha kinase 2)
- DSTN (destrin, actin depolymerizing factor)
- BNIP3L (BCL2 interacting protein 3 like)
- EXOC1 (exocyst complex component 1)
- NFE2L1 (NFE2 like bZIP transcription factor 1)
- LIMA1 (LIM domain and actin binding 1)
- BCLAF1 (BCL2 associated transcription factor 1)
- HNRNPA2B1 (heterogeneous nuclear ribonucleoprotein A2/B1)
- LY6E (lymphocyte antigen 6 family member E)
- CDK6 (cyclin dependent kinase 6)
- MSI2 (musashi RNA binding protein 2)
- TMBIM6 (transmembrane BAX inhibitor motif containing 6)
- YAP1 (Yes1 associated transcriptional regulator)
- ANLN (anillin, actin binding protein)
- NAMPT (nicotinamide phosphoribosyltransferase)
- PDIA6 (protein disulfide isomerase family A member 6)
- BBX (BBX high mobility group box domain containing)
- ASH1L (ASH1 like histone lysine methyltransferase)
- PTBP3 (polypyrimidine tract binding protein 3)
- TANC1 (tetratricopeptide repeat, ankyrin repeat and coiled-coil containing 1)
- AGR3 (anterior gradient 3, protein disulphide isomerase family member)
- RPL26 (ribosomal protein L26)
- NUCKS1 (nuclear casein kinase and cyclin dependent kinase substrate 1)
- TXNIP (thioredoxin interacting protein)
- ARFGEF1 (ARF guanine nucleotide exchange factor 1)
- UACA (uveal autoantigen with coiled-coil domains and ankyrin repeats)
- CXADR (CXADR cell adhesion molecule)
- TPD52 (tumor protein D52)
- ROCK2 (Rho associated coiled-coil containing protein kinase 2)
- AKAP9 (A-kinase anchoring protein 9)
- ST14 (ST14 transmembrane serine protease matriptase)
- MLEC (malectin)
- YWHAG (tyrosine 3-monooxygenase/tryptophan 5-monooxygenase activation protein gamma)
- CKAP5 (cytoskeleton associated protein 5)
- ATRX (ATRX chromatin remodeler)
- LPP (LIM domain containing preferred translocation partner in lipoma)
- TBC1D5 (TBC1 domain family member 5)
- ITGA6 (integrin subunit alpha 6)
- PRELID2 (PRELI domain containing 2)
- IFI27 (interferon alpha inducible protein 27)
- ZBTB20 (zinc finger and BTB domain containing 20)
- ZFP36 (ZFP36 zinc finger CCCH-type)
- CLDN7 (claudin 7)
- H1-0 (H1.0 linker histone)
- CNKSR3 (CNKSR family member 3)
- ASPM (assembly factor for spindle microtubules)
- XAF1 (XIAP associated factor 1)
- PTPN12 (protein tyrosine phosphatase non-receptor type 12)
- XPO1 (exportin 1)
- CCDC146 (coiled-coil domain containing 146)
- MEF2A (myocyte enhancer factor 2A)
- ZNF654 (zinc finger protein 654)
- GOLM2 (golgi membrane protein 2)
- EHBP1 (EH domain binding protein 1)
- BIRC2 (baculoviral IAP repeat containing 2)

Decreased expression (100):
HSPA5, AGR2, HSP90B1, NDRG1, P4HB, PABPC1, TPT1, HM13, ATXN1, KLHL29, GMDS, ITGA2, LMO7, CEMIP, BCL2L1, ANXA2, CTNNB1, PDIA4, CLTC, TMSB10, SLC20A2, CDK13, INTS6, EMP1, AREG,
PGK1, ATP1B1, TNFRSF21, COPB2, MBNL2, HMGCS1, POTEF, GAPDH, FTL, ACTG1, AHNAK, RAB7A, SLC7A11, ARHGAP29, PTMA, CD55, HDLBP, RABGEF1, WDR45B, PKM, FRMD5, SLCO1B3-SLCO1B7, RPL38, ZSWIM6, PPIB,
KRT8, RPS16, C6orf132, FLNB, SEC31A, CALU, PTPRK, PLEC, RAB1A, MCL1, PMM2, PDIA3, CUX1, VCL, SLCO1B3, KCNIP4, RPS29, ATF7IP2, ZNF207, EFNB2, MORF4L2, CHCHD2, LARP1B, INSIG1, ADIPOR2,
CMIP, CAPN8, PDXDC1, HMGA1, AAK1, DSG2, STX5, POLR2A, CATSPERB, STAU1, POF1B, RPL35A, TFRC, ARCN1, KDM3A, MCU, SND1, COTL1, SLC2A1, PPP1R10, PDIA5, FLNA, DLC1, ANXA3, GNB1
